# Mucin muc family gene, PMC6163557 (Table1)

Organism: Homo sapiens
Source: Enrichr library Table Mining of CRISPR Studies
Set type: hits from tables of published CRISPR screens

Genes (17):
- MUC1 (mucin 1, cell surface associated)
- MUC12 (mucin 12, cell surface associated)
- MUC13 (mucin 13, cell surface associated)
- MUC15 (mucin 15, cell surface associated)
- MUC16 (mucin 16, cell surface associated)
- MUC17 (mucin 17, cell surface associated)
- MUC19 (mucin 19, oligomeric (gene/pseudogene))
- MUC2 (mucin 2, oligomeric mucus/gel-forming)
- MUC20 (mucin 20, cell surface associated)
- MUC21 (mucin 21, cell surface associated)
- MUC4 (mucin 4, cell surface associated)
- MUC5AC (mucin 5AC, oligomeric mucus/gel-forming)
- MUC5B (mucin 5B, oligomeric mucus/gel-forming)
- MUC6 (mucin 6, oligomeric mucus/gel-forming (gene/pseudogene))
- MUC7 (mucin 7, secreted)
- MUC8 (mucin 8)
- OVGP1 (oviductal glycoprotein 1)

Study: PMC6163557
